Set: valproic acid-5237
Species: Homo sapiens
Database: Harmonizome dataset CMAP Signatures of Differentially Expressed Genes for Small Molecules
Set type: small molecule perturbation
Association: gene-small molecule associations by differential expression of gene following small molecule perturbation
Measurement: gene expression by microarray

Increased expression (100):
- AP2B1 (adaptor related protein complex 2 subunit beta 1)
- APP (amyloid beta precursor protein)
- BAX (BCL2 associated X, apoptosis regulator)
- BAZ2A (bromodomain adjacent to zinc finger domain 2A)
- BMP7 (bone morphogenetic protein 7)
- C22orf46P (chromosome 22 open reading frame 46, pseudogene)
- CAVIN1 (caveolae associated protein 1)
- CCRL2 (C-C motif chemokine receptor like 2)
- CD1A (CD1a molecule)
- CD79B (CD79b molecule)
- CDON (cell adhesion associated, oncogene regulated)
- CHRNB1 (cholinergic receptor nicotinic beta 1 subunit)
- COL1A1 (collagen type I alpha 1 chain)
- CSTF2T (cleavage stimulation factor subunit 2 tau variant)
- DCBLD2 (discoidin, CUB and LCCL domain containing 2)
- DNMT3A (DNA methyltransferase 3 alpha)
- EFNB3 (ephrin B3)
- EGFL7 (EGF like domain multiple 7)
- FGD1 (FYVE, RhoGEF and PH domain containing 1)
- FKBP10 (FKBP prolyl isomerase 10)
- FLJ22184
- FOXN3 (forkhead box N3)
- FXR2 (FMR1 autosomal homolog 2)
- GAD1 (glutamate decarboxylase 1)
- GAP43 (growth associated protein 43)
- GATAD2A (GATA zinc finger domain containing 2A)
- GLYR1 (glyoxylate reductase 1 homolog)
- GNRHR (gonadotropin releasing hormone receptor)
- GYG2 (glycogenin 2)
- HIRA (histone cell cycle regulator)
- HLA-DPA1 (major histocompatibility complex, class II, DP alpha 1)
- HLA-E (major histocompatibility complex, class I, E)
- HMOX1 (heme oxygenase 1)
- IMPG2 (interphotoreceptor matrix proteoglycan 2)
- ITM2C (integral membrane protein 2C)
- KIF3C (kinesin family member 3C)
- KLF13 (KLF transcription factor 13)
- KRT15 (keratin 15)
- KRT8 (keratin 8)
- LHX2 (LIM homeobox 2)
- LMO4 (LIM domain only 4)
- MAFF (MAF bZIP transcription factor F)
- MARK4 (microtubule affinity regulating kinase 4)
- MAST3 (microtubule associated serine/threonine kinase 3)
- MC1R (melanocortin 1 receptor)
- MDFI (MyoD family inhibitor)
- MDM2 (MDM2 proto-oncogene)
- MED25 (mediator complex subunit 25)
- NCR2 (natural cytotoxicity triggering receptor 2)
- NFATC1 (nuclear factor of activated T cells 1)
- NFKBIB (NFKB inhibitor beta)
- NOL10 (nucleolar protein 10)
- NOP16 (NOP16 nucleolar protein)
- NPM3 (nucleophosmin/nucleoplasmin 3)
- PBX2 (PBX homeobox 2)
- PDK2 (pyruvate dehydrogenase kinase 2)
- PIM2 (Pim-2 proto-oncogene, serine/threonine kinase)
- PIP5K1A (phosphatidylinositol-4-phosphate 5-kinase type 1 alpha)
- PLAT (plasminogen activator, tissue type)
- PLCD1 (phospholipase C delta 1)
- PLEKHF1 (pleckstrin homology and FYVE domain containing 1)
- PORCN (porcupine O-acyltransferase)
- PPP3R1 (protein phosphatase 3 regulatory subunit B, alpha)
- PTGIS (prostaglandin I2 synthase)
- RAC3 (Rac family small GTPase 3)
- RAI2 (retinoic acid induced 2)
- REST (RE1 silencing transcription factor)
- RGS12 (regulator of G protein signaling 12)
- RIGI (RNA sensor RIG-I)
- RIMS2 (regulating synaptic membrane exocytosis 2)
- RIMS3 (regulating synaptic membrane exocytosis 3)
- SAA3P (serum amyloid A3, pseudogene)
- SARM1 (sterile alpha and TIR motif containing 1)
- SDC3 (syndecan 3)
- SH3BP2 (SH3 domain binding protein 2)
- SHFL (shiftless antiviral inhibitor of ribosomal frameshifting)
- SLC35E2A (solute carrier family 35 member E2A (pseudogene))
- SLC39A1 (solute carrier family 39 member 1)
- SMG7 (SMG7 nonsense mediated mRNA decay factor)
- SP100 (SP100 nuclear body protein)
- SPAG4 (sperm associated antigen 4)
- SPON2 (spondin 2)
- ST20 (suppressor of tumorigenicity 20)
- STK16 (serine/threonine kinase 16)
- STK4 (serine/threonine kinase 4)
- TAF15 (TATA-box binding protein associated factor 15)
- TCEAL2 (transcription elongation factor A like 2)
- TMC6 (transmembrane channel like 6)
- TNFAIP1 (TNF alpha induced protein 1)
- TRH (thyrotropin releasing hormone)
- TSC22D2 (TSC22 domain family member 2)
- TUBA3C (tubulin alpha 3c)
- WHRN (whirlin)
- WSCD1 (WSC domain sialate O sulfotransferase 1)
- ZCCHC24 (zinc finger CCHC-type containing 24)
- ZNF204P (zinc finger protein 204, pseudogene)
- ZNF419 (zinc finger protein 419)
- ZNF528 (zinc finger protein 528)
- ZNF821 (zinc finger protein 821)
- ZNF862 (zinc finger protein 862)

Decreased expression (100):
- ABHD17B (abhydrolase domain containing 17B, depalmitoylase)
- ADPRM (ADP-ribose/CDP-alcohol diphosphatase, manganese dependent)
- AHR (aryl hydrocarbon receptor)
- ALPK1 (alpha kinase 1)
- ANKFY1 (ankyrin repeat and FYVE domain containing 1)
- ANP32A-IT1 (ANP32A intronic transcript 1)
- ARPIN (actin related protein 2/3 complex inhibitor)
- ARRB1 (arrestin beta 1)
- ATP8B1 (ATPase phospholipid transporting 8B1)
- B3GNT2 (UDP-GlcNAc:betaGal beta-1,3-N-acetylglucosaminyltransferase 2)
- BRINP2 (BMP/retinoic acid inducible neural specific 2)
- BRIP1 (BRCA1 interacting DNA helicase 1)
- CIDEC (cell death inducing DFFA like effector c)
- CLDN15 (claudin 15)
- CTDP1 (CTD phosphatase 1)
- CUZD1 (CUB and zona pellucida like domains 1)
- CXADR (CXADR cell adhesion molecule)
- DIP2A (DIP2 acetate--CoA ligase A)
- EDEM1 (ER degradation enhancing alpha-mannosidase like protein 1)
- ERCC4 (ERCC excision repair 4, endonuclease catalytic subunit)
- EXO5 (exonuclease 5)
- FBXO31 (F-box protein 31)
- FRS2 (fibroblast growth factor receptor substrate 2)
- GATC (glutamyl-tRNA amidotransferase subunit C)
- GDAP1 (ganglioside induced differentiation associated protein 1)
- GID4 (GID complex subunit 4 homolog)
- GINS4 (GINS complex subunit 4)
- GNA14 (G protein subunit alpha 14)
- GNG4 (G protein subunit gamma 4)
- GNL3L (G protein nucleolar 3 like)
- GPR27 (G protein-coupled receptor 27)
- GSTT4 (glutathione S-transferase theta 4)
- GTF2H3 (general transcription factor IIH subunit 3)
- GUSBP3 (GUSB pseudogene 3)
- H2AC18 (H2A clustered histone 18)
- H4C6 (H4 clustered histone 6)
- HNRNPA3P1 (heterogeneous nuclear ribonucleoprotein A3 pseudogene 1)
- HOXA4 (homeobox A4)
- IFIT1 (interferon induced protein with tetratricopeptide repeats 1)
- IL22 (interleukin 22)
- KLHL27 (kelch like family member 27)
- LENEP (lens epithelial protein)
- LIME1 (Lck interacting transmembrane adaptor 1)
- LMAN1 (lectin, mannose binding 1)
- LRRC37A3 (leucine rich repeat containing 37 member A3)
- MAPKBP1 (mitogen-activated protein kinase binding protein 1)
- MICOS10P1 (MICOS10 pseudogene 1)
- MMP3 (matrix metallopeptidase 3)
- MOCS3 (molybdenum cofactor synthesis 3)
- MVP (major vault protein)
- NOCT (nocturnin)
- OAS3 (2'-5'-oligoadenylate synthetase 3)
- OPA3 (outer mitochondrial membrane lipid metabolism regulator OPA3)
- OR2F1 (olfactory receptor family 2 subfamily F member 1)
- PADI1 (peptidyl arginine deiminase 1)
- PCDHA9 (protocadherin alpha 9)
- PCDHB8 (protocadherin beta 8)
- PDE8B (phosphodiesterase 8B)
- PRODH (proline dehydrogenase 1)
- QSER1 (glutamine and serine rich 1)
- RAB3IL1 (RAB3A interacting protein like 1)
- RALGPS2 (Ral GEF with PH domain and SH3 binding motif 2)
- RGS2 (regulator of G protein signaling 2)
- RNF19A (ring finger protein 19A, RBR E3 ubiquitin protein ligase)
- ROM1 (retinal outer segment membrane protein 1)
- S100A7 (S100 calcium binding protein A7)
- SELENOP (selenoprotein P)
- SENP7 (SUMO specific peptidase 7)
- SKI (SKI proto-oncogene)
- SLC22A14 (solute carrier family 22 member 14)
- SLC25A21 (solute carrier family 25 member 21)
- SLC4A8 (solute carrier family 4 member 8)
- SNAI2 (snail family transcriptional repressor 2)
- SNAPC2 (small nuclear RNA activating complex polypeptide 2)
- SPRYD7 (SPRY domain containing 7)
- SSR3 (signal sequence receptor subunit 3)
- STON1 (stonin 1)
- SUZ12P1 (SUZ12 pseudogene 1)
- SYTL2 (synaptotagmin like 2)
- TAB1 (TGF-beta activated kinase 1 (MAP3K7) binding protein 1)
- TEP1 (telomerase associated protein 1)
- TMEM212 (transmembrane protein 212)
- TMEM53 (transmembrane protein 53)
- TMPRSS3 (transmembrane serine protease 3)
- TRIM16 (tripartite motif containing 16)
- TRMT2B (tRNA methyltransferase 2B)
- UBQLN4 (ubiquilin 4)
- UBXN8 (UBX domain protein 8)
- VEZT (vezatin, adherens junctions transmembrane protein)
- XPNPEP3 (X-prolyl aminopeptidase 3)
- XRCC2 (X-ray repair cross complementing 2)
- YAF2 (YY1 associated factor 2)
- ZNF408 (zinc finger protein 408)
- ZNF430 (zinc finger protein 430)
- ZNF446 (zinc finger protein 446)
- ZNF611 (zinc finger protein 611)
- ZNF652 (zinc finger protein 652)
- ZNF721 (zinc finger protein 721)
- ZNF747 (zinc finger protein 747)
- ZNF770 (zinc finger protein 770)
